# Omeprazole (sodium)_HepG2/C3A

Organism: Homo sapiens
Source: Harmonizome dataset Tahoe Therapeutics Tahoe 100M Perturbation Atlas
Set type: drug perturbation
Association: gene-drug perturbation associations by differential expression of gene following drug perturbation
Measurement: gene expression by RNA-seq

Omeprazole (sodium) perturbation in HepG2/C3A cell line (Tahoe Therapeutics)

Increased expression (100):
- APOB (apolipoprotein B)
- NKD1 (NKD inhibitor of Wnt signaling pathway 1)
- SVIL (supervillin)
- IGFBP1 (insulin like growth factor binding protein 1)
- ITGA2 (integrin subunit alpha 2)
- VCL (vinculin)
- HIVEP2 (HIVEP zinc finger 2)
- SDC4 (syndecan 4)
- MRTFA (myocardin related transcription factor A)
- NRIP1 (nuclear receptor interacting protein 1)
- MYH9 (myosin heavy chain 9)
- TNFAIP3 (TNF alpha induced protein 3)
- BCL2L1 (BCL2 like 1)
- GNB1 (G protein subunit beta 1)
- EEF1A1 (eukaryotic translation elongation factor 1 alpha 1)
- PUM2 (pumilio RNA binding family member 2)
- DCBLD2 (discoidin, CUB and LCCL domain containing 2)
- ASAP2 (ArfGAP with SH3 domain, ankyrin repeat and PH domain 2)
- ITGB5 (integrin subunit beta 5)
- SMAD3 (SMAD family member 3)
- FAT1 (FAT atypical cadherin 1)
- NFAT5 (nuclear factor of activated T cells 5)
- HIF1A (hypoxia inducible factor 1 subunit alpha)
- SKI (SKI proto-oncogene)
- FOXO1 (forkhead box O1)
- RALY (RALY heterogeneous nuclear ribonucleoprotein)
- INTS6 (integrator complex subunit 6)
- TNFSF14 (TNF superfamily member 14)
- LCOR (ligand dependent nuclear receptor corepressor)
- IGF2BP2 (insulin like growth factor 2 mRNA binding protein 2)
- KIAA1217 (KIAA1217)
- ACTN4 (actinin alpha 4)
- CTNND1 (catenin delta 1)
- RIGI (RNA sensor RIG-I)
- MDM2 (MDM2 proto-oncogene)
- FNIP1 (folliculin interacting protein 1)
- PDLIM5 (PDZ and LIM domain 5)
- FOXP1 (forkhead box P1)
- ITGB1 (integrin subunit beta 1)
- ARIH1 (ariadne RBR E3 ubiquitin protein ligase 1)
- KRT8 (keratin 8)
- ANKRD17 (ankyrin repeat domain 17)
- DNAH17 (dynein axonemal heavy chain 17)
- PPARD (peroxisome proliferator activated receptor delta)
- SPTBN1 (spectrin beta, non-erythrocytic 1)
- ANKRD11 (ankyrin repeat domain 11)
- PACSIN2 (protein kinase C and casein kinase substrate in neurons 2)
- MAN1A2 (mannosidase alpha class 1A member 2)
- JAG1 (jagged canonical Notch ligand 1)
- CUL3 (cullin 3)
- CTNNAL1 (catenin alpha like 1)
- PITPNC1 (phosphatidylinositol transfer protein cytoplasmic 1)
- PTP4A1 (protein tyrosine phosphatase 4A1)
- EXT1 (exostosin glycosyltransferase 1)
- TNFRSF21 (TNF receptor superfamily member 21)
- TIMP2 (TIMP metallopeptidase inhibitor 2)
- FERMT2 (FERM domain containing kindlin 2)
- HNMT (histamine N-methyltransferase)
- NPAS2 (neuronal PAS domain protein 2)
- EIF2AK2 (eukaryotic translation initiation factor 2 alpha kinase 2)
- YAP1 (Yes1 associated transcriptional regulator)
- PTCHD4 (patched domain containing 4)
- LARGE1 (LARGE xylosyl- and glucuronyltransferase 1)
- STK24 (serine/threonine kinase 24)
- PPP3R1 (protein phosphatase 3 regulatory subunit B, alpha)
- CSGALNACT2 (chondroitin sulfate N-acetylgalactosaminyltransferase 2)
- DTNA (dystrobrevin alpha)
- CFB (complement factor B)
- UBAP1 (ubiquitin associated protein 1)
- PUM1 (pumilio RNA binding family member 1)
- RAB7A (RAB7A, member RAS oncogene family)
- HNRNPU (heterogeneous nuclear ribonucleoprotein U)
- STAT1 (signal transducer and activator of transcription 1)
- ATP13A3 (ATPase 13A3)
- GRB10 (growth factor receptor bound protein 10)
- ABTB3 (ankyrin repeat and BTB domain containing 3)
- TBC1D22A (TBC1 domain family member 22A)
- RPL4 (ribosomal protein L4)
- ZBTB10 (zinc finger and BTB domain containing 10)
- NCKAP1 (NCK associated protein 1)
- SMURF2 (SMAD specific E3 ubiquitin protein ligase 2)
- SPRED2 (sprouty related EVH1 domain containing 2)
- ABTB2 (ankyrin repeat and BTB domain containing 2)
- ADARB1 (adenosine deaminase RNA specific B1)
- SPSB1 (splA/ryanodine receptor domain and SOCS box containing 1)
- RCOR1 (REST corepressor 1)
- BHLHE40 (basic helix-loop-helix family member e40)
- GPAM (glycerol-3-phosphate acyltransferase, mitochondrial)
- SRSF4 (serine and arginine rich splicing factor 4)
- MYO1E (myosin IE)
- EPC2 (enhancer of polycomb 2)
- BTAF1 (B-TFIID TATA-box binding protein associated factor 1)
- MYO1D (myosin ID)
- NT5C2 (5'-nucleotidase, cytosolic II)
- ICAM1 (intercellular adhesion molecule 1)
- PICALM (phosphatidylinositol binding clathrin assembly protein)
- KPNA1 (karyopherin subunit alpha 1)
- SP3 (Sp3 transcription factor)
- ZEB1 (zinc finger E-box binding homeobox 1)
- FN1 (fibronectin 1)

Decreased expression (100):
IGF2, SERPINE1, SERPINA1, MT2A, AHSG, PLOD2, APOA2, RPS6, SERPINA3, AKAP12, ENO1, FBF1, HSP90B1, PABPC1, EHBP1, C3, EML4, CPE, GPC3, PLIN2, ITGA1, CP, MARCKS, ROBO1, CAMK2N1,
ROCK2, GBE1, LDHA, P4HA1, FTL, PDGFB, HSP90AB1, PERP, GAPDH, TMEM123, SLC38A2, HSP90AA1, PTTG1IP, NEDD9, PCBP2, LYZ, HSPD1, KTN1, RBPJ, TRIM26, TM4SF1, ITPR2, DSPP, PLA2G2A, ADGRG6,
NDRG1, SLC38A1, SESTD1, APOA1, RPS8, ERO1A, PRAG1, TIMP1, PTPRM, SCD, RPS12, SOS1, ERRFI1, APOH, VPS54, PTPN12, PDIA3, TF, DENND4A, RERE, ATP1B1, ITIH2, VDAC1, ARHGAP12, MBNL2,
PEG3, NPR2, RPLP0, UBE2D2, RBCK1, RPL12, TPM4, HMGA1, ATP1A4, INSIG2, DOK6, RALGAPA2, RB1CC1, STK17A, TBC1D8, UGP2, PPP2R5E, CYB5R3, CLMN, IFITM3, NUCKS1, PEG10, EPS8, MAML2, DUSP6
